HMGA1 (DataSet_02_075)
Homo sapiens, KnockTF

Method: differential expression after knockdown or knockout of a transcription factor or cofactor; direction is not given

Most changed genes, in the source's order (500):
A2ML1 H4C12 WNT6 SULF2 BTNL2 GSTM5 SDK1 TMEM108 EPHA4 PLPP3 CPLX2 LCN15 OLFML1 ANGPTL3 RNF175 RGPD5 ARHGAP20 CNTNAP3 MDFI COL16A1 MYO5C XAGE5 KCNA4 LIN7A OR11L1
ZNF114 PLD5 ABHD12B CYP4F8 ASB15 CACHD1 CAGE1 SGMS2 PTPN5 C2orf81 ATCAY TMEM132A ATP1A4 SULF1 ZNF385D NID1 COL2A1 MAGEA4 SPOCK1 FAM66C ERG PPP1R1C PRDM9 ACSM5 ST18
NID2 NKD1 CLIC6 GALNT3 F8A1 LGI1 HDX SERPINF2 DNAI3 CIMIP5 IL1RN SLC6A7 CELSR1 ARMS2 KCNQ1 ENOX1 PTPRK PTGDR ZNF683 FA2H HAO2 KLK11 ZNF648 OR52I2 GBP3
OR52B2 EPN3 TECTA FRMD4B GJB5 PTH2 CPVL PIGR SFTPB IHO1 KRTAP10-10 DNAH7 DCLK1 SSX5 C9orf43 USHBP1 F13A1 AIRE ARSI DNAH2 ERN2 SLC47A1 GRIP1 ENPP7 RARRES1
OR1D4 PROM1 PPARGC1A BOC PTPRD FAT3 ANKS1B CEACAM22P FAM180A LMO3 CHRNA1 CPN1 BMP4 DENND2D DEFB125 DPYD IFI44L FAM50B CDH17 SIPA1L2 GFPT2 MTUS2 DDX60 RYR2 VGLL3
PRTN3 COL8A2 KRT78 NPFF CP DMRTC2 PSCA OR2T33 OR6C65 CSMD2 CNGA3 NOX5 TACR1 HOXB13 TGFBR2 OR51G2 SFTPA2 DNER POU2AF1 KRTAP5-8 ANKK1 STARD13 PSG7 MPO CMTM2
SPINK1 CRHR2 LOC285593 DZIP1L PDGFRB MMRN1 OLFML2B ODAD2 A2M MAGEB18 FAM187B ARHGEF37 OR52K1 OR51A4 TBC1D30 LEUTX PRR9 HOXA11 PPARG EFNA5 DGKB ACTG2 LMOD3 TUB RXFP1
MARCHF10 SLC26A9 OR56B4 BTBD6 KRT42P YBX2 HTR2B APOL5 PSG9 OR2T2 FAM138E ACR EXD1 HS3ST5 FABP6 NOVA1 TTC22 LIMS2 PCDHB8 EGR2 KCNA6 RAX UNC80 TMEM63C TTC16
OPALIN LGALS17A BPESC1 SLC25A47 C8orf34 TRPM3 NKAIN4 PAQR5 DUOXA1 LIAT1 DCAF8L2 SLC46A2 CDH18 GBP4 CFAP65 GOLGA8G KRT77 ABCC12 LAMC2 ASB5 IGFL4 ESPNP CTRB1 ABCC8 IZUMO2
CASR HYAL4 PPP4R4 SLC34A1 ST6GAL2 LINC01600 ABCA1 PRAP1 BNC2 TMPRSS12 LCTL SLC6A17 ZNF682 RD3 ANG ZNF469 LOC283194 SLC6A14 PRR4 TASL ARHGAP40 DMGDH PRR5L GALNT9 ALDH1A3
HAL PLA2G3 GHRHR TBC1D3B ACTN3 CHRNA6 ZCCHC18 B3GALNT1 ZNF354C OR8H2 CCL25 IRGC TAAR8 LRRC1 BARX1 FHOD3 KCNE4 ADAM18 SLC25A2 MT3 OTOF C1orf21 SOX9 IL10 GADL1
RSPH10B XIRP2 CDS1 CDH2 NPAS4 P2RY14 OR52N5 RIPK4 SLIT3 SERPINA11 GOLGA6L6 PTGR1 C7 TRIM50 CTNNA2 FAM151A GLYATL1 BCAR4 MACROH2A2 MS4A2 CYP4A22 CD8B TPRX1 PLA2G2A H1-7
SACK1E GJB7 ZNF532 GZMB CNTNAP4 FHIP1A OR1F1 GLIPR1L2 NLRP9 NAP1L6P SLC28A1 SLC15A1 GDF3 TSPAN12 TSPYL5 SLC38A3 CBY3 TARM1 PLXNA4 TTC39C OR2M5 OR10P1 CTSW OCM2 TLL1
FRY NUAK1 MYBPC2 CHGA FERMT1 CD5 GHR PEX5L C4BPA AANAT ZNF750 PRDM16 FLG GUCY1A2 SLC45A2 ENPP6 KRT1 GJB1 PAH DELEC1 SLITRK1 RNLS MFSD6L HRNR LOC283038
RBMS1 PFN2 PLEKHN1 DNAH9 LRRTM1 SPMIP5 GPR141 FMO3 NOTCH2 LY6D EPS8L3 SLC12A3 FAM3D CSHL1 CASP4 OR2B6 HRH4 HTR3A KCNJ5-AS1 ZNF658B RPL31P11 UBL4B GBX2 PRKCH NRXN1
GDNF TLL2 MAGEB4 STOML3 SUSD4 EPS8 PADI4 MS4A14 XIRP1 TCHHL1 CLEC9A LPAR1 OR5K1 LMAN1L CCL27 CLEC10A GPR62 MSR1 F10 TRIM9 MYOG SNTG1 SHROOM4 LRRN1 SCN4B
NTM ZCWPW2 CALML6 ATP10D AMOT SRSF12 TSSK2 ZNRF4 GPAT2 PRAMEF4 RMST IRF5 KRTAP5-6 ZNF573 KNDC1 DYDC2 CHRFAM7A DIO2 EDA2R NLRC5 FAS CPNE6 FGF9 OGN FAM182A
HSPA2 CA6 IRF4 FBN2 ADAM21 GOLGA8F DDAH1 EBF1 ANGPTL7 OR5AP2 OR8J1 NIPAL4 RXFP4 ACOT1 PRR23B SLC4A5 OR6N1 WEE2 ARHGEF33 OR1D5 AGXT STOX2 ELF5 OR10G8 RPSAP52
NRXN3 C4BPB C22orf23 CGA CLDN16 FGF12 LILRB2 SHROOM3 ASB10 GRM7 GPX1 UPK2 B4GALT6 VCAN LOC340357 ADAM32 OR5AK2 RNF17 VTCN1 SCEL CHRNA9 BEND2 CSRNP3 UGT2B17 GLT6D1
KIR3DL2 SLC4A4 GATA4 ODF1 BATF CIMIP2B OASL CNDP1 IP6K3 NCF1C PARM1 C3orf70 MCTP1 SPAG11A RFPL2 OR8G1 TRIM31 ELAVL3 NALCN TMEM176B KCNJ2 RAB41 LRRN2 SEC14L4 KIAA0319
